Tnfaip2 Exoc3 Mus Musculus GSE134301 1
Mus musculus, Enrichr library RNAseq Automatic GEO Signatures Mouse

Study: GSE134301
Set type: genes differentially expressed between conditions of a GEO RNA-seq study

Up-regulated or higher (250):
8030474K03Rik, Acp5, Aen, Aif1l, Ak1, Ak4, Aldh16a1, Aldoa, Alpl, Ankrd37, Anxa2, Anxa7, Aqp3, Arl8a, Ass1, Atxn10, AU018091, Avpi1, B4galt1, Bbx, Bcl2l11, Bnip3, Btbd19, Ca12, CAAA01093181.2,
Calcoco2, Camsap3, Castor1, Cavin1, Ccng1, Ccpg1, Cd276, Cd47, Cd81, Cdh3, Cdkn1a, Cenpf, Cenpt, Ckap2, Cltc, Col4a1, Col4a2, Col9a2, Commd3, Cotl1, Cpt1c, Ctsd, Cul4b, Cyp2s1, Dazl,
Ddb1, Ddx3y, Diaph1, Dmrt1, Dock6, Dppa3, Dsp, Dst, Dyrk3, Eda2r, Egln1, Eif2s2, Elf3, Eng, Erbb3, Ercc5, Ero1a, Espn, Esrp1, Etfb, Exoc4, Fam117b, Fam162a, Fam169a, Fbxw9,
Fgfr2, Flnb, Fmr1nb, Galk1, Galnt6, Galnt7, Gjb3, Gkap1, Gm4779, Gna13, Gpc4, Gpi1, Gprc5c, Greb1l, Grhl3, Gtse1, Hat1, Hmgb3, Hmgcr, Hmox1, Hspa5, Hspb1, Icam1, Ier3, Inpp5d,
Irf1, Itga3, Jak3, Jun, Kif23, Klf2, Klhl13, Krt19, Lama1, Lasp1, Lgals1, Llgl2, Loxl2, Macroh2a1, Mageb16, Map3k15, Map4, Map4k4, Map7d2, Mapk13, Mcam, Mdm2, Mdm4, Mfge8, Mgat4b,
Mreg, Mt2, Ndrg1, Ngfr, Nlgn2, Nlrp12, Nmt2, Nptn, Nrk, Nudt4, Ogt, Ostf1, P4ha2, P4hb, Parp12, Parp9, Pdlim1, Perp, Pfkfb1, Pfkfb3, Pfkp, Pgk1, Phf13, Phf19, Phlda3,
Pkp2, Plcd1, Plekha2, Plekhg5, Plk2, Plod2, Pmm1, Porcn, Ppp2r2c, Pramel13, Prc1, Prkch, Prph, Ptbp3, Ptgr1, Ptp4a3, Ptpn14, Ptpn6, Pvr, Pygl, Rab27a, Rab3gap1, Rad50, Ralgds, Rb1,
Rec114, Rhbdf2, Rhob, Rhox5, Rimkla, Ripor1, Rlim, Rnf128, Rnf169, Rnf17, Rrbp1, Sdc4, Sema4b, Septin9, Serinc3, Serpine2, Sfi1, Sfn, Sgk3, Sgo2a, Shtn1, Sin3b, Skp1, Slc15a2, Slc19a2,
Slc25a20, Slc25a4, Slc2a1, Slc2a3, Slc30a2, Slc38a6, Slc45a4, Smtnl2, Snx2, Sohlh2, Sox15, Sptan1, Sptbn2, Sqstm1, St14, Stra8, Syce1, Tbrg1, Me1, Tcn2, Tcstv2b, Tead1, Tex13b, Tfap2c, Tfpi,
Tjp2, Tle6, Tmem72, Top2a, Top3b, Trap1a, Trim25, Trip12, Trp53inp1, Tspan9, Ubald2, Ube2z, Upp1, Urgcp, Vcan, Vegfa, Vill, Vwa5a, Wfdc2, Wsb1, Zbtb10, Zc3hav1, Zfp42, Zfp516, Zfp750

Down-regulated or lower (250):
Sinhcaf, Il17rd, Efnb2, Akr1b1, Isyna1, Stx3, Hdgf, Pls3, Srf, Rbpms2, Ilf2, Slc7a3, Phc1, Prtg, Ergic1, Gins2, Cdk4, Arrb1, Zfp266, Rragd, Cbx5, Mthfd1l, Nacc1, Pim2, Myb,
Dnah8, Sfxn1, Rtn3, Dppa5a, Cmah, Slc16a1, Fxyd6, Dtx3, Bzw2, Tdh, Ssr2, Ptbp2, Hmga1b, Id2, Cdca7l, Cnn3, Zbtb12, Soat1, Cdk2, Sephs1, Tdg, Tkt, Adgra3, Pcdh1, Srrm2,
Glo1, Mif, Jmjd1c, Mcf2, Dmtn, Zcchc3, Clk2, Zscan10, Arl4a, Mtcl1, Lin28b, Kdm2b, Dpy30, Cdh2, Bcl7a, Epha1, Foxd3, Atf6b, Sgk1, Nsd1, Metrn, Cd59b, Apex1, Ccnd2, Cdk2ap1,
Nedd4, Pcbp4, AC152063.15, Grk6, Crmp1, Zic2, Actl6a, Slc20a1, Emb, Mpnd, Neu1, Ephb4, Aplp2, Myrf, Rnf10, Qdpr, Dbn1, Pebp1, Timeless, Bcat1, Odc1, Oxct1, Prps2, Zfp219, Map1b,
Cited2, Sox11, Aldh2, Tuba4a, Ptch1, Lmo4, Cobl, Hif1a, Nav2, Msantd3, Nabp2, Csrp2, Actb, Chchd10, Hsd17b11, Midn, Rnps1, Fgf15, Gab1, Ddx39b, Nopchap1, Agpat3, Tmpo, Lef1, Abcc4,
Zmynd8, Marcks, Cnksr3, Tead2, Rhot2, Grb10, Ca14, Rxrg, Trh, Ccnd1, Sulf1, Prdx2, Slc29a1, H2az1, Sall2, Mycn, Msi1, Cemip2, Nptxr, Hes1, Lama5, Dcaf11, Nr0b1, Klf4, Foxp4,
Bend3, Tnfrsf19, Tcf3, Golm1, Zfp36l2, Irf2bpl, Stmn1, Zfp57, Gtf2i, Gstt2, Kcnj3, Actn3, Tbx3, Shmt2, Spry1, Hmga1, Satb1, Sox1, Ppil1, Ubr7, Tubb5, Myl12b, Dusp6, G3bp2, Zfp280c,
Mest, Mex3a, Ran, Capns1, Bhlhe41, Stmn2, Lrig3, Ubqln4, Cdc42se1, Smarcd1, Sumo3, Cd24a, Pdzd4, Zfhx2, Hmgb1, Fst, Vrtn, Crabp1, Zyx, Nr1d2, Lin28a, Apela, Ca2, Cachd1, Oat,
Fstl1, Gja1, Slc1a3, Bmerb1, Rpl7l1, Ccdc88c, Nras, Trim2, Limd2, Amd1, Ext1, Etv1, Cdca7, Adarb2, Phgdh, Crabp2, Jam2, Tpm4, Sfrp2, Kif21a, Paics, Mdk, Klf15, Igf2, Tet1,
Adi1, Igsf9, Ywhaq, Tgif1, Mars1, Rnf34, Spry2, Dnmt3a, Gli1, Pea15a, Wsb2, Adgrl2, Pou5f1, Vim, Adk, Fzd7, Dnmt3b, Mycl, Aff1, Cpt1a, Jpt2, Gli2, Mta1, Xpot, Uhrf1
